Organism: Homo sapiens
Source: Enrichr library Gene Perturbations from GEO
Set type: genes differentially expressed after knockdown, knockout, mutation or overexpression of the named gene
Resource: http://www.ncbi.nlm.nih.gov/geo/

Up-regulated or higher (347):
ABHD14A, ACBD7, ACSF2, ACSL6, ADAM21, ADAM3A, AFAP1-AS1, AHR, AIG1, AIM2, AKAP7, AKR1B10, ALG14, ALPK2, ANGPT2, ANGPTL1, ANKRD50, ANO10, ANTXR1, ANXA5, APBB2, APOC1, ARHGAP31, ARHGAP5, ARL2,
ARRDC3, ASIC1, B3GLCT, BBS1, BBS12, BBX, BCORP1, BEND6, BLOC1S1, BOP1, BTN3A3, C1orf21, C1QL2, C2orf68, C4orf33, CA13, CA2, CAST, CCDC159, CCDC92, CCT6B, CDC14B, CDH10, CFH, CFHR4,
CLEC2B, CLU, CMA1, COX5B, CPS1, CRIPTO, CRIPTO3, CRY1, CSF3R, CTH, CTSG, CTTNBP2NL, CXCL11, CYB561D2, CYP4V2, DAB2, DACH1, DENND2C, DIAPH2-AS1, DLEU2L, DMTF1, DNAI7, DNMT3B, DOK2, DRAM1,
DYNC2H1, DYNLT2B, EDIL3, EFCAB10, EPS8, ERO1B, ERVK-4, EYA1, FABP5P3, FAM151B, FAM171B, FAM216B, FAM222A-AS1, FAM86C1P, FDCSP, FER, FFAR4, FHIP1A, FKBP7, FMNL2, FNBP1L, FNIP2, FRMD4B, FYB2, GAFA3,
GAGE2E, GALNT3, GAS2, GASK1B, GID4, GJA1, GMCL2, GNPDA2, GOLGA2P11, GPR65, GTSCR1, H2AC15, H3C6, HDAC9, HGF, HLX, HOXB9, HSD17B6, HYLS1, IFITM3, IFT81, IGBP1P1, IGF2BP2, IL1RN, INPP4B,
IPCEF1, IQCK, IRAK1BP1, IRF2BP1, ITM2A, KDM4D, KDM7A, KIF21A, KIR2DS5, KLF12, KLHL13, KLRC3, KLRC4, KLRC4-KLRK1, KLRK1, KPTN, KYNU, L3MBTL3, LGALS3BP, LHFPL6, LINC00305, LINC00917, LINC01602, LIPK, LMO4,
LOC100130927, LOC100287166, LOC100506571, LOC344967, LOC401010, LPAR4, LPAR6, LPL, LPP, LRRC19, LRRCC1, LSM7, LY75, LYRM9, LYZL1, LZTFL1, MAF1, MAGEB10, MAGI3, MAP10, MAP3K19, MEF2C, MFAP4, MFGE8, MGST2,
MIR129-2, MIR154, MIR155HG, MIR29B1, MIR451A, MIR99AHG, MIRLET7F2, MISO1, MNS1, MSL3B, MT1F, MT1M, MTLN, MYBL1, MYO1D, N4BP2, NANOGP1, NDUFA3, NFIA, NMNAT1, NRN1, NUPR1, OR4P4, OR5H6, OR5T2,
OR8I2, OSBPL6, OSR2, PAGE2, PAGE2B, PAM, PCDHB2, PCDHB8, PCED1B, PDE1A, PDLIM5, PGAP2, PHB1, PHKA1, PKD1L1-AS1, PLAC1, PLCG1, PLEKHA5, PMCHL2, POMGNT2, POPDC1, PRAG1, PSG1, PTPRK, RAB38,
RALGPS2, RAPGEF2, RASGRP3, RAVER2, RBMS2, RBP4, REG3A, RGS13, RIMKLB, RIOX2, RNF182, ROMO1, ROS1, RPGRIP1L, RPL34-DT, RPPH1, RTKN2, RYR2, SATL1, SCD, SEL1L3, SELENOP, SERHL2, SERPINB10, SESN3,
SESTD1, SFXN2, SH2D1B, SH3BGRL, SLC16A10, SLC18B1, SLC25A35, SLC33A2, SLC40A1, SLC49A4, SLCO1B3, SNORD115-14, SNORD115-20, SNORD115-25, SNORD116-2, SNORD116-21, SNORD116-25, SNORD116-6, SNORD24, SNORD50A, SNORD60, SNORD68, SNX19, SPATA13, SPIC,
SPNS2, SPO11, SPRED1, SRD5A3, SSBP2, SSTR5-AS1, ST6GAL1, STAP1, SUCNR1, SULT1C2, SYNPO2, TBC1D19, TBC1D2B, TBC1D4, TBL1X, TCAF1, TCF7L2, TECR, TERC, TFEC, TFPI, TGFB2, THPO, THSD7A, TIGD2,
TLCD1, TLR3, TLR4, TMEM106A, TMEM117, TMEM120B, TMEM14A, TMEM161A, TMEM201, TMEM232, TMT1A, TNFSF13B, TRAF3IP2, TRANK1, TRIM64B, TSBP1, TTC39B, TTC41P, TTC8, U2AF1L4, UCN, UTS2B, VAMP2, VWDE, WDR35,
WWP1, XAF1, ZBED8, ZBTB16, ZC2HC1A, ZCWPW2, ZDBF2, ZDHHC23, ZNF300P1, ZNF350, ZNF45, ZNF479, ZNF570, ZNF573, ZNF620, ZNF674, ZNF676, ZNF682, ZNF705A, ZNF790, ZNF90, ZPBP2

Down-regulated or lower (253):
NAV3, DPYSL2, CCDC178, NCF4, PRLHR, GOLGA6C, ICAM1, THUMPD3-AS1, DPY19L2P1, CFAP300, RAB27A, HLA-B, CD200R1, SNORD45B, CCL4, OR9A2, ZNF180, CXCL8, SH3BP5, SNORA29, PTGS1, LGALS13, TMPRSS11A, ROPN1L, SNORA19,
PAGE4, KIAA1654, CCL2, KIAA1328, SNORD3D, OR2T27, COMMD10, FGF16, SDC2, TAS2R19, KCNK5, PSKH2, FUCA1, CTSL, IRF8, LGALS9, SIGLEC12, ADGRE2, CYTH4, TMEM200A, ADAM32, MIR142, VAV3, DRG1, OR9A4,
FAM50A, RNA28S5, CTSW, ABCA1, ADORA3, ANXA2P2, MGC24103, LOC100508226, ZNF879, SCML1, PLEKHO1, TNFAIP2, PDE4D, OR1L1, LOC100288814, MID2, IFNG, PPP4R3B, SLC44A2, RPEL1, DEFA3, THEMIS2, ATP6V1E1, ERVH-6, RTP4,
WBP11P1, SNORD45C, MAFB, FOXP2, MIR222, PRG2, MIR33A, SNORD59A, CPM, RFX4, CPEB2, TMEM171, SIGLEC16, RNASE2CP, SLC30A10, HIP1, GGT5, CYRIA, PADI4, TTC22, LARGE1, LINC01121, POTEM, TAL1, SNORD116-20,
ADCY3, PMM1, MTX2, TAS2R31, CYSLTR1, SPATA31F2P, MIR23A, VSIR, PITPNB, HNRNPCL2, RFX8, SV2B, CD44, SLC38A1, CLEC5A, XYLT1, ATP8B4, METTL4, ITGA6, ALPL, SPRR2A, TSPAN2, HSPE1, HSP90AA4P, SPATA19,
MGAT4A, CLTCL1, MIR32, SUMO1P3, RNF144A, ZYX, OR8D4, AZGP1, ERVFRD-2, SYNJ2BP, HMGB3P1, SRY, OR3A3, ARHGAP11B, BCAN, LAPTM4B, S100A12, SYNJ2, AHNAK, LOC441233, C15orf32, CARD18, LOC284788, ADGRE1, F2RL1,
NRP1, MAPK9, SLCO3A1, MRPL49, PITPNC1, MMP9, HSP90AA6P, PCDHB18P, PLEKHA3, ICAM3, CYTIP, MC1R, TMEM154, RSPH14, SPDYE7P, TMX3, DGKB, PCDHB1, SLPI, UGT2B17, THBS1, RNY4, SLC9C2, ATL3, DNAJB6,
PARGP1, PSG3, SNORD43, PRF1, DUSP6, DPY19L2P2, ANKRD22, H3-3B, GOLM1, NCAM1, OR5AP2, DGKE, CD93, RANBP17, RPP30, OR4C45, DEFA4, UNC5C, TAS2R4, RAB3C, LGSN, LINC02899, LIX1, APLF, DMC1,
TFR2, PLAAT3, GRAMD4, LOC645188, IMPACT, SIGLEC6, OR5E1P, SNORD102, CISD2, ERI1, SNORD35A, CACHD1, RAB31, SLCO2A1, ARK2N, PDZRN3, CKS2, TAS2R46, HUNK, MIR224, PHF11, C18orf54, NCS1, ITGA2B, CACNA1E,
CAPN13, OR6C76, SLC24A3, LINC01699, TAS2R43, SLC25A52, IQCF2, IMMP1L, RIBC2, ANKRD36B, CD36, PLEKHG7, OR4Q3, ADAM21P1, TM6SF1, RMC1, PCDHA7, CCNE2, TAS2R50, MDH1B, TSSK1B, SNORD28, LOC149373, RAB27B, SNORD13P2,
SIGLEC14, PLAAT4, CAPNS2

Set: TGM2 KD human GSE23702 sample 740
Study: GSE23702
